Organism: Homo sapiens
Source: Harmonizome dataset LINCS L1000 CMAP Signatures of Differentially Expressed Genes for Small Molecules
Set type: small molecule perturbation
Association: gene-small molecule associations by differential expression of gene following small molecule perturbation
Measurement: gene expression by L1000 assay

Increased expression (50):
KRT19, GPRC5B, MATN2, TNS1, ALDH1A1, GABPB1, NPIPB3, ASS1, ARHGAP6, EEF1A2, TNS3, TSPYL5, COL1A1, NEB, MBNL2, LXN, IGFBP4, CRISP3, CDC20, UBQLN2, SLC4A4, SPINK1, HSPA1A, PITX1, CDH3,
PNISR, EBP, 1060P11.3, RARRES1, CHEK2, EPHX1, CYBA, NDN, ABCA8, SMARCA1, TSPAN8, KIF20A, MEIS2, MPPED2, KRT13, EFEMP1, SUV39H1, HMGCS1, NTS, ZW10, AURKA, OSR2, TNFAIP2, FADS1, NQO1

Decreased expression (78):
ADI1 AREG BIRC2 CA2 CAV1 CCL20 CD24 CHI3L1 CISH CKAP4 CNIH3 DUSP4 DUSP6 EGFR EGLN3 EPB41L4B EREG EXT1 FOSL1 FST FZD1 GEM GLS GPNMB GUCY1A1
HBEGF HK2 HMGA2 HPCAL1 IFI27 IFI44 IFI44L IL13RA2 IL1B INHBA ISG15 ISG20 ITGA6 JUN KMO KRT6B LGALS3BP MAP1B MGLL MREG MTRR MX1 MYC NAMPT NETO2
PDGFA PLAT PTHLH RAPGEF2 RCAN1 RETREG1 RNF167 SDC1 SDC4 SERPINA1 SERPINE1 SLC20A1 SLC38A1 SLC5A6 SORL1 SPRY2 SPRY4 SPTSSA SRD5A1 STC1 STX1A TENT4A TFB2M THBD TM4SF1
TNFRSF12A TNIP1 YAP1

Set: BRD-K87947369_VX-680_MDST8_6.0_h_10.0_um
